ALPK2
Homo sapiens, Harmonizome dataset LINCS L1000 CMAP CRISPR Knockout Consensus Signatures

alpha-kinase 2.  (NCBI Entrez Gene Database, 115701)

Link: https://ncbi.nlm.nih.gov/gene/115701
Set type: gene perturbation
Association: gene-gene associations by differential expression of gene A following perturbation of gene B
Measurement: gene expression by L1000 assay

Increased expression (250):
PCNA, GNAS, SDC2, PBX1, NTRK2, FRZB, PLTP, SCRG1, TSPAN13, S100A8, CEACAM7, ADORA2B, ITM2A, PIP, TMX4, GRIA2, C1QB, CD163, OLFM4, HK2, TMEM230, SNX5, MGP, SELENOP, CHPT1,
CDC42, APMAP, TNC, LMO3, CA12, CSGALNACT1, SUB1, VSIG4, SLCO4A1, SATB2, ADIRF, ACAT1, SNRPB, ATP6V0E2, ID1, GPD1L, XYLT1, PMP22, PLCB4, MT1M, PLA2G2A, SH3BGRL, KIF20A, BTBD3, PPA2,
TMT1A, PLCB1, UAP1, CD320, MFAP4, C1QA, TCF4, CHI3L2, ANP32A, BLTP2, HADHA, SOX11, CRNKL1, CYTL1, GALNT12, TSEN2, PRIM1, LOC283683, NFIB, PTCH1, SELENBP1, PKIA, CD14, DPM3, NUDT11,
SCGB1A1, MMP1, PCSK1, APLNR, PXMP2, HEATR1, PAFAH1B1, SLC26A3, CHGB, HHEX, CREG1, MKKS, MCOLN1, SLC38A1, CCL2, ADARB1, SRSF1, RAB33A, STOM, ARB2A, SFRP1, LTF, C1GALT1C1, ITGAE, CHI3L1,
DSTN, CCL18, SLC29A1, JCHAIN, SOX9, PARP1, CLCA4, PAX6, ITGA6, MXRA5, ZMIZ1, CXCL6, CHRDL1, TFF3, MEX3D, AGR2, MCM6, GFAP, S100B, TMEM45A, PRKACB, DEFA4, PCCB, CPB1, NRN1,
PSD3, PLIN1, F13A1, LRBA, FAM234B, SCD5, RNASE1, NETO2, UNG, TCFL5, OLFM1, HPF1, PRPSAP1, PCBP2, PARP4, S100A9, SRGN, MBOAT7, DIXDC1, HAPLN1, FAM13A, APBA2, SLC39A8, SYNM, RPS6KA5,
RLIG1, MECOM, FRYL, TSPAN6, TM2D3, A2M, NOP56, CENPE, CLC, EFEMP1, ADSS2, NNMT, UBR7, FASN, SCAMP1, NPY1R, ASPM, CST3, COMMD10, NNT, BAALC, SLC24A3, TMED3, SMC1A, CDS2,
ADAMDEC1, GAP43, MS4A3, BNIP3, TBC1D9B, PDE3B, FEZ1, PAK2, DHFR, TGM2, ATRN, CD209, CRKL, MAPK10, PLS1, LEPROTL1, ARHGDIB, PTPRA, TYROBP, RAD23B, RTN1, SACS, NCAPH, ATP1B3, FUCA1,
GBP2, HCRT, FOXC1, KIF1B, EPS8, EIF5B, FABP7, KAT6B, DNAJC12, HACD3, LYZ, GEMIN2, RFX5, PSMD10, KRT7, ARHGEF6, TNFAIP6, CCR1, CALR, PUS7, MB, NELFCD, SLC26A2, SEPTIN6, DDIT3,
ELP1, PLK1, TYMS, MAB21L2, PRKD3, RERE, FEM1B, DUT, MPI, MAP7, MYO5C, LDOC1, PRUNE1, FAM8A1, SLC23A2, SKP2, SLC39A6, COPS7A, C1R, TMEM106C, FHL1, CSRP3, GALNT7, CADPS2, CNOT2

Decreased expression (249):
IFI27, TUBB2A, ATF3, SULT1C2, CDKN1A, KLK11, HSPA1A, ISG20, PLA1A, PPP1R15A, VNN1, BST2, KLK10, KLF6, ECM1, IRF7, SCGB2A1, SPON2, UPP1, HSPA2, KLK8, CALB1, IFI6, MX2, MX1,
CDH1, SERPINB2, TNNT1, IFIT3, CAPN3, BAMBI, ISG15, MME, KLK6, IER5, TRIM22, HAL, COG7, LGALS3BP, MDK, SLC25A46, BTG1, MVP, RCAN1, SLC67A1, PEG10, FGG, SMCO4, AGT, LGALS2,
AHNAK2, KLK5, EGR1, GAB2, CHST15, PMAIP1, CCN2, GADD45A, HTR2B, EMX2, RRAGD, NID1, DPP4, SPINK1, IER2, DMTF1, NDRG1, NUSAP1, EAF2, VTN, USP18, PDZK1IP1, MAL, ZFP36, PHLDA2,
CKM, TNNC1, RRAS2, H2BC5, OSR2, CSRP2, QPRT, DIPK1A, NPIPB3, LSM5, CAST, UBE2L6, GSTP1, IFIH1, AZGP1, RAI14, CSTB, MAP4K4, HTATIP2, SAT1, FGFR1, BIRC3, MSRB2, YBX3, MYRF,
MSMB, PUF60, HSPB1, MSLN, PLAAT3, ASCC2, SFRP4, PHLDA1, WARS1, EDN1, MMP11, S100A10, GREB1, KLF10, EPCAM, SERPINH1, CEBPG, SQSTM1, NT5E, RIGI, EGR3, LCN2, JUNB, TYMP, STX3,
RRAD, AKIRIN1, AAMDC, SP140L, SLC3A2, GMPR, KLK7, HERC5, KLF11, TIPARP, ENPEP, TGFA, ALDH8A1, RYBP, OSBPL9, CASP1, ADM, APOBEC3G, ALDOB, RAP1GAP2, PELI1, RARRES2, GCH1, IRF9, CRABP2,
GPR137B, BHMT2, TRIP6, NDUFS8, PTP4A3, KRT23, PKP2, ASRGL1, NEU1, PODXL, BIK, SLC18A1, ALDH1A2, IFI35, ENO3, CCL20, ESRP1, SARS1, MICAL1, IFRD1, HPGD, CTSH, FYN, SCG5, DPYS,
TUFT1, ATF4, F2RL1, ANXA2, DNAJB2, MCL1, TSPAN8, RALA, KLHL41, TBC1D8, CLEC2B, BIN1, MITF, DSP, SERPINE1, KCNK12, AOC1, HSPA6, HERC6, NFIL3, PAGE4, CAPRIN2, SPSB1, CDC42EP3, CARD10,
GPATCH2, FGB, ARAP2, MAD1L1, OXA1L, DIO1, POLDIP2, CCNA2, AMOTL2, GCNT3, CD36, ATXN3, SLC7A7, IFIT1, MALT1, UBXN1, SERPINA5, CHAC1, MYOF, COCH, CTSV, COLEC11, CPM, DHRS7, FMO1,
MYO15B, IRS1, PXDC1, SWAP70, FHL2, LY96, APOB, MCTP1, ACP3, AKAP8L, ZFAND5, ERAP2, FSCN1, FILIP1L, PCSK1N, MYBPC2, SP100, ANXA5, RSAD2, RTP4, VPREB1, STK26, AEBP1, SPINT1
